Gastric Hgc-27 Sistrn3 Mixture GSE135085 1
Homo sapiens, Enrichr library RNAseq Automatic GEO Signatures Human

Study: GSE135085
Set type: genes differentially expressed between conditions of a GEO RNA-seq study

Up-regulated or higher (250):
AARS1 AATF AC138969.4 ACO2 ACTA2 ADAM15 ADAMTS9 ADGRG2 AIMP2 AKIRIN1 AKIRIN2 ALDH3B1 ALG1 ANXA1 ARID3A ARNT ASNS ATP13A1 ATP2B4 ATP6V1B2 AUP1 AXIN2 B4GALT1 BAZ2A BBS2
BCL2L13 BCL7B BECN1 BICD2 BMPER BRINP3 BSG C1orf198 CACNA1G CAD CADM1 CAPRIN1 CARS1 CCND1 CD164 CDH6 CELSR1 CEMIP2 CHD4 CKAP4 CNN2 COL3A1 COMT COX15 CPT1A
CREBBP CRIP2 CUX1 CYP1A1 CYP1B1 DCAF15 DCN DDX39A DDX39B DHX37 DIP2C DLGAP4 DLX2 DLX3 DNMT1 DOT1L DPF2 DYNC1H1 E2F5 EDNRA EIF2B2 ENTPD5 EPDR1 ERLIN1 ERLIN2
ERP44 EWSR1 FAF2 FAM168B FAM234A FGFR3 FLNA FTH1 G3BP2 GAA GANAB GBF1 GCN1 GJA1 GLI3 GNS GPC4 GPNMB GRIN3A GSE1 HCFC1 HIF1AN HLA-C HMGN2 HNRNPDL
HUWE1 ID3 IFRD1 IGF2R IGFBP3 IGFBP5 ILK INPPL1 ITGA5 JUN KARS1 KDM5C KDM6B KLHDC10 KPNB1 LMNA LONP1 LTBP1 MAP1A MAP2K7 MARS1 MCM7 MKNK2 MMP14 MSX2
MT2A MTSS2 MYC MYH9 NACC1 NBPF10 NBPF14 NBPF19 NBPF26 NCSTN NDUFS2 NELFA NFE2L1 NKD1 NMT1 NOLC1 NOMO1 NOMO2 NOMO3 NOTCH2 NRBP1 NUDCD3 NUP188 OGA OGFR
P3H1 PCBP2 PCNX3 PCOLCE PHGDH PIGS PIGU PITX1 PLD3 PLEC PLEKHB2 PLK1 PLK2 PLRG1 POLR1A POLR2A POSTN PPP1R10 PPT1 PRDX4 PRICKLE1 PRKAB2 PRKCSH PRMT6 PRPF8
PRRC2A PTPRD RAB3B RCOR2 REXO1 RHOB RPAP1 RPN2 RRP12 RUSF1 SAFB SEMA5A SERINC3 SF3B2 SF3B3 SFRP4 SHISA5 SIK3 SIPA1L2 SKA2 SLC11A2 SLC3A2 SLC4A2 SLC6A8 SLC7A2
SLC7A8 SLIT3 SMARCA4 SMG5 SNRNP200 SNW1 SP8 SPRYD3 SRRM2 SSPOP STAT3 SUMF2 SUPT5H SUPT6H TBKBP1 TBX3 TCF12 TCF3 TCTA TENM2 THOP1 TIMP3 TM9SF4 TMBIM6 TMEM209
TMEM230 TNRC18 TOMM34 TPM4 TRIB1 TRMT1 TXNIP TXNRD2 UBR4 UNC5B USP5 UTP4 VAC14 VIM WBP11 XAB2 XPR1 YY1AP1 ZCCHC3 ZDHHC16 ZFP36L1 ZMYM3 ZNF622 ZNF76 ZW10

Down-regulated or lower (250):
MIB1, TRIM25, KIAA1191, DPYSL5, HNRNPA0, RPL24, MT-CO2, LRRC59, HAUS6, LINC03040, ERG28, RPL7L1, ZHX1, CLTA, RRP1B, EIF2S3, ANLN, TOP2A, MRPS7, SLC6A6, SSB, ATP6V1D, DBI, ITPK1, DDN,
KLF15, ASF1B, MRPL18, PDXDC1, RPL13A, MAP1B, LDHA, SEL1L, TSNAX, PFKM, DEF6, GDF11, SLC25A23, CHAMP1, MTRNR2L1, DEK, FDPS, COL9A3, TPI1, STRN3, NF2, DSCC1, NETO2, SAP130, TIMP2,
ITGAV, SFT2D2, PLCG2, FAM162A, VDAC1, TMEM65, RASSF2, ZFHX3, EHBP1L1, PTPN3, SSBP4, PNPLA3, MSH6, HBA1, UAP1, SLC25A5, LGALS1, PPIF, SQLE, PLA2G3, RPRD1A, ATP2B1, DHCR7, TTC3, RIC1,
RPS6KB1, GNPNAT1, DIAPH1, IGF2, MICU2, NRN1, MKI67, ORMDL3, USP22, CERK, KDM1A, PHB1, PRP4K, HMGCS1, PSAP, ZC4H2, ALDOC, SRSF7, SLBP, CEP170, GOLIM4, SAPCD2, SUCLG1, FDFT1, STMN3,
CENPF, PGK1, RPL3, TMEM9, DDX46, NUCKS1, QARS, ESRRA, HNRNPF, AC010970.2, RAB8A, ACTG1, BPNT2, RPL14, DAZAP2, STMN1, MAPKAP1, MSMO1, ABCB10, RHPN2, HSP90AA1, BAZ1B, SLC7A6, MVK, DSP,
IQGAP1, COXFA4L2, HMGCR, RPL7A, LRRC17, MBTPS1, COL11A1, MTRNR2L6, ZFP91, CERS6, MTRNR2L12, GFPT1, MRPL34, SEC61A1, GPD2, STAG2, PLLP, H1-4, HNRNPA1, DOHH, RP1-34B20.21, PSAT1, INSIG1, CFL1, FOS,
DDB1, PDLIM1, MVD, TMEM97, AP1M1, TNFAIP1, MATK, IPO7, NHP2, HSPA5, CFAP97, NPNT, SELENOI, GAMT, DHCR24, MRPS5, TSPAN13, PTBP3, KIF3B, AP000769.1, SEMA6B, ELOF1, AIF1L, NSMF, EIF5B,
PFKFB4, SLC25A22, RPL27A, NME1-NME2, YARS1, HMGA1, RBM3, CNIH1, KTN1, GATC, SPR, PHF14, TMED8, MTRNR2L8, CCNH, PIK3R2, KIAA2013, TPD52L2, BUD13, CYP26B1, MGAT1, DUSP3, EEF1A1, ANKRD30BL, DDX42,
EFHD2, RAB7A, NME2, LSM7, CHODL, PPEF2, MAP7D3, PPM1F, XXYLT1, H1-5, NACA, RPLP1, HSP90B1, SMC2, ZC3H13, H2BC18, SCD, ATAD2, EPPK1, YES1, VHL, CLPTM1L, CDKN1A, CAPG, SFXN2,
TEX15, ACLY, HSPD1, ACSL1, TET1, UROS, RC3H2, SOD2, SNRNP27, FSCN1, RIMS4, SREK1, ELAC2, ARPP19, RPL32, IDI1, GNB1, UFM1, MYH10, ZNF367, PIK3C2A, NAA15, RB1, RDX, PSMD4
